MAP3K21
Homo sapiens, Harmonizome dataset CM4AI KOLF21J CRISPRi Gene Perturbation Atlas

mitogen-activated protein kinase kinase kinase 21 (NCBI Entrez Gene Database, 84451)

Set type: gene perturbation
Association: gene-gene perturbation associations by differential expression of gene A following perturbation of gene B
Measurement: gene expression by RNA-seq

Increased expression (245):
MAP3K7CL, CSMD3, FETUB, CD300A, ADAMTSL5, BSX, GUCY2F, GMFG, RGPD3, MOGAT3, OCM2, GSTM5, ZNF816, GRXCR2, COLEC10, SCG2, SCN2B, KLRK1, PRICKLE4, MUC6, OR2A42, PON1, LYST, HES3, PSCA,
OR7A17, SPHK1, CSNK2A3, BORA, SPACA3, LOC105378220, HIC1, PROM2, PCDHGA11, PFKFB1, PODN, C21orf140, GALR3, LGALS9, MEIKIN, CX3CR1, KIF2B, NPIPA8, SPINK13, LRRC63, NT5E, SPEGNB, B3GNT8, MPL, DSPP,
SPMIP8, PROC, IMPG2, FAM228A, NDP, CNTN6, LTB, ARHGAP15, CAPN8, NR0B1, ZFP3, IFIT1B, FMO2, DPP7, NOTCH2NLB, CIBAR2, IHO1, VXN, TTLL13, H2BC1, HAO2, SAPCD1, CD300LF, RCVRN, S100G,
EXOC3L4, MTNR1B, PCDHA5, PCDHA2, RAB41, PVRIG, SLC22A14, TAS2R5, ZNF583, GJA5, SIX3, TLE6, WNT11, C3orf80, RASAL3, C6orf118, TLR7, TLR2, HCN2, CXCL16, PTP4A1, COL6A6, CALCA, GOLGA6L4, COL7A1,
ACADL, PCDHGA7, PCDHGB1, KCNK3, CA5A, MRLN, RAD21L1, SCNN1B, SMIM17, RGS11, PCDHGB5, CSDC2, ELANE, HSPB2, ZMYND12, CMTM2, DES, PYHIN1, CYTH4, DNAH12, TPPP2, ABCB1, ANKRD65, ANKRD63, ADAM7,
SLC52A1, LAIR1, TEX19, IL40, CBX8, CXCR6, GRIN3A, SERPINI2, PDZRN4, EXTL1, UBQLNL, KLHL1, AQP7, CRYBB2, CLRN1, NTSR1, LY6G5C, SPDYE2B, SDSL, SLX1A, MZB1, NPM2, ADRA1A, EVI2A, ATP6V0D2,
SNTN, CXCR4, GPRC5D, R3HDML, ITGAL, GHRH, IRX3, NRGN, GPD1, OR14A2, STOML1, SLC36A3, PLA2G5, CD80, GPBAR1, RASA4, SPINT4, POTEI, BATF2, CACNA2D4, RPA4, RTN4RL1, AMER2, ATP2A1, RBP2,
IGSF23, ACP3, HHIPL1, PDCD11, HERPUD1, CTNNA3, GPSM3, KHNYN, TNS3, ACTN4, HPSE2, NDC80, FSD1L, BUB1B, CXCL12, KIF20A, APEX1, CD160, IQCC, SENP2, CDC42EP1, SEZ6L, GLYCTK, SPDYE10, VAV2,
GABRG1, KEAP1, PKP3, TNNI3K, AOC2, STAC2, CLEC4A, PPM1N, UTP11, TRIAP1, CRKL, TTC39C, ADH5, ARHGAP25, ZNF814, GEMIN4, KCP, RREB1, CCNF, CZIB, NQO2, CHMP1A, POP4, POLR2M, ZDHHC17,
DCAF11, GREB1, GATB, CDC27, PDE12, XPC, ADK, NKTR, DDT, SYT2, UTP3, SLC35A4, NVL, PIK3C2A, DIO2, SKIC3, ELL2, UPK2, DLGAP4, AP1M2

Decreased expression (112):
DNAH1 DHRS2 SLC14A1 TCEANC TMPRSS7 ARID5A DCLK3 CDHR2 BATF3 HHAT KRTAP13-4 VCX MAPK8IP2 C5orf47 DBT CLPSL1 GH2 ALDH1A1 ZNF365 TAS1R1 TAPBPL ERVV-2 TM4SF19 ZNF669 TSSK3
TNFRSF6B CCDC178 PCDHB16 TLR5 CFD DDTL CACNB3 SLC22A1 ABHD12B ZNF408 RAB33B HASPIN ARFGAP1 PDIA5 SMAP1 PLXNA3 G3BP1 RPRD2 GNG11 HPCA MAP3K21 RUNX1T1 TGFBR2 PLAU YTHDC2
MLLT11 AARSD1 COPS5 SCN2A FAM13C RPGRIP1 PCDH9 BAZ1A ATAD5 NAALADL2 MED12 LYPLAL1 AQP5 ADM2 MMP19 SKP2 MMAA PTH2R HMGCR CCDC40 RAD1 ZMAT5 LTN1 ZBTB44 SHISA9
TRAPPC4 LASP1 LAMTOR5 NOCT AKAP8L THSD7A FDX1 CAPN7 ZSWIM6 SAMD3 CRTAP UFD1 SNCG PTPRO UTP6 SAMD13 THUMPD3 EBP SUV39H1 ABL2 F8 POLR2K CEP162 GDI2 MCM4
ZNF48 SNRNP35 SESN3 NUDT10 LNP1 CEPT1 ARL6 NAT14 TMT1A APOOL OSTC SLC5A10
